# cyclopenthiazide-7325

Organism: Homo sapiens
Source: Harmonizome dataset CMAP Signatures of Differentially Expressed Genes for Small Molecules
Set type: small molecule perturbation
Association: gene-small molecule associations by differential expression of gene following small molecule perturbation
Measurement: gene expression by microarray

Increased expression (100):
- ADGRL1 (adhesion G protein-coupled receptor L1)
- AK2 (adenylate kinase 2)
- ANGEL2 (angel homolog 2)
- APOC1 (apolipoprotein C1)
- ARHGAP1 (Rho GTPase activating protein 1)
- ARHGEF2 (Rho/Rac guanine nucleotide exchange factor 2)
- ARNT (aryl hydrocarbon receptor nuclear translocator)
- ATN1 (atrophin 1)
- BTRC (beta-transducin repeat containing E3 ubiquitin protein ligase)
- CABYR (calcium binding tyrosine phosphorylation regulated)
- CAMK1 (calcium/calmodulin dependent protein kinase I)
- CCDC57 (coiled-coil domain containing 57)
- CCL8 (C-C motif chemokine ligand 8)
- CDK3 (cyclin dependent kinase 3)
- CHRNA6 (cholinergic receptor nicotinic alpha 6 subunit)
- CTNS (cystinosin, lysosomal cystine transporter)
- DHRS2 (dehydrogenase/reductase 2)
- DNAH17 (dynein axonemal heavy chain 17)
- DTX2 (deltex E3 ubiquitin ligase 2)
- EDEM3 (ER degradation enhancing alpha-mannosidase like protein 3)
- EIF5A2 (eukaryotic translation initiation factor 5A2)
- ELSPBP1 (epididymal sperm binding protein 1)
- ERAP1 (endoplasmic reticulum aminopeptidase 1)
- FGFR4 (fibroblast growth factor receptor 4)
- FOXI1 (forkhead box I1)
- FZR1 (fizzy and cell division cycle 20 related 1)
- GMEB1 (glucocorticoid modulatory element binding protein 1)
- GOLGA2 (golgin A2)
- GPR143 (G protein-coupled receptor 143)
- GPR22 (G protein-coupled receptor 22)
- GTPBP1 (GTP binding protein 1)
- HFE (homeostatic iron regulator)
- HIVEP2 (HIVEP zinc finger 2)
- HLA-C (major histocompatibility complex, class I, C)
- IFT70A (intraflagellar transport 70A)
- ITGA6 (integrin subunit alpha 6)
- KCTD7 (potassium channel tetramerization domain containing 7)
- KIF1A (kinesin family member 1A)
- KLK13 (kallikrein related peptidase 13)
- LAMP1 (lysosome associated membrane protein 1)
- MAP4 (microtubule associated protein 4)
- MAPK13 (mitogen-activated protein kinase 13)
- MAPRE2 (microtubule associated protein RP/EB family member 2)
- MARS1 (methionyl-tRNA synthetase 1)
- MBTD1 (mbt domain containing 1)
- MDM2 (MDM2 proto-oncogene)
- MEG3 (maternally expressed 3)
- MINK1 (misshapen like kinase 1)
- MPP2 (MAGUK p55 scaffold protein 2)
- MTA1 (metastasis associated 1)
- NALF1 (NALCN channel auxiliary factor 1)
- PAQR6 (progestin and adipoQ receptor family member 6)
- PBXIP1 (PBX homeobox interacting protein 1)
- PCGF3 (polycomb group ring finger 3)
- PCOTH (prostate and testis expressed opposite C1QTNF9B and MIPEP)
- PDE3B (phosphodiesterase 3B)
- PDLIM7 (PDZ and LIM domain 7)
- PDPR (pyruvate dehydrogenase phosphatase regulatory subunit)
- PLAAT2 (phospholipase A and acyltransferase 2)
- PLCB1 (phospholipase C beta 1)
- PLIN2 (perilipin 2)
- PPIL2 (peptidylprolyl isomerase like 2)
- PRELID3A (PRELI domain containing 3A)
- PROS1 (protein S)
- PRPF18 (pre-mRNA processing factor 18)
- PTPN2 (protein tyrosine phosphatase non-receptor type 2)
- RDH5 (retinol dehydrogenase 5)
- RPGRIP1L (RPGRIP1 like)
- RPS2 (ribosomal protein S2)
- RWDD3 (RWD domain containing 3)
- SFTPC (surfactant protein C)
- SHOX2 (SHOX homeobox 2)
- SLC7A8 (solute carrier family 7 member 8)
- SMARCA1 (SNF2 related chromatin remodeling ATPase 1)
- SPINK5 (serine peptidase inhibitor Kazal type 5)
- SSX3 (SSX family member 3)
- STON1 (stonin 1)
- STX2 (syntaxin 2)
- SUGP1 (SURP and G-patch domain containing 1)
- SUPT20H (SPT20 homolog, SAGA complex component)
- TADA3 (transcriptional adaptor 3)
- TAL1 (TAL bHLH transcription factor 1, erythroid differentiation factor)
- TBC1D5 (TBC1 domain family member 5)
- THBD (thrombomodulin)
- THOC5 (THO complex subunit 5)
- TRIM3 (tripartite motif containing 3)
- TRIP11 (thyroid hormone receptor interactor 11)
- TTC9 (tetratricopeptide repeat domain 9)
- USP24 (ubiquitin specific peptidase 24)
- WIPF1 (WAS/WASL interacting protein family member 1)
- XK (X-linked Kx blood group antigen, Kell and VPS13A binding protein)
- ZMIZ2 (zinc finger MIZ-type containing 2)
- ZNF286A (zinc finger protein 286A)
- ZNF34 (zinc finger protein 34)
- ZNF510 (zinc finger protein 510)
- ZNF516 (zinc finger protein 516)
- ZNF532 (zinc finger protein 532)
- ZNF614 (zinc finger protein 614)
- ZNF750 (zinc finger protein 750)
- ZNF821 (zinc finger protein 821)

Decreased expression (98):
AKIP1, ALOX12P2, APBB3, ARHGEF1, ATAD5, BICD1, BLOC1S1, BMP4, C14orf93, CAPG, CEPT1, CLDN15, CLN6, DNAL4, DNMBP, EEIG1, ELOVL4, EPHA2, ERCC4, ETAA1, EVPL, FANCE, FRS2, FSTL3, GBP2,
GNB1L, GSTT1, HIVEP3, HPN, HYI, IFI6, IGFBP6, ISG15, JMJD4, KAT2A, KDM5C, KIF13B, KMT5A, KYAT1, LAMA3, LAMB2, LGALS3BP, LHPP, LIN7B, LRRC61, LY6D, MAP3K3, MED9, MIR22HG, MOCS3,
NDE1, NEAT1, NT5DC3, OLFML2A, PLCB3, PLEKHM2, PODXL2, PPP4R3B, PRKCZ, PRSS16, RAB3IL1, RECQL4, RIPK1, RLN2, RPGR, RPUSD2, S100A4, SDC3, SLC12A8, SLC68A1, SLC6A14, SOX12, SPAG7, SREK1IP1, ST3GAL5,
STAG3L4, SUPT3H, TAOK1, TARP, TMEM121, TMEM53, TRAIP, TRIM5, TUBA3C, TWF2, UBXN6, ULBP2, VASH1, VAV1, VEGFC, VPS33A, WDCP, WDR62, ZNF428, ZNF506, ZNF747, ZSCAN26, ZSCAN31
